# PSMC4

Organism: Homo sapiens
Source: CM4AI KOLF21J CRISPRi Gene Perturbation Atlas, Harmonizome

Up-regulated genes (372):
ABHD11, ACTL6B, ACVR1C, ADAM10, ADGB, ADH4, ADORA2B, ADRA1B, AGFG1, ALKAL1, ALOX12B, ANGPT4, ANKRD45, AP4B1, AP5S1, APOA1, ARHGEF10, ARHGEF15, ARL5B, ATAD3C, ATG9B, ATP13A5, ATP8A2, ATR, AVPR1B,
AZIN1, BAIAP2, BAIAP3, BRICD5, BRINP3, BTBD19, C10orf53, C19orf38, C1orf226, C1orf74, C1QTNF7, C2orf78, C9orf43, C9orf57, CARD11, CASS4, CBR1, CCDC144A, CCDC158, CCDC172, CCDC184, CCDC60, CCDC86, CCDC88B, CCSAP,
CD177, CD27, CD36, CDC42EP5, CDH2, CFAP20DC, CFAP221, CFAP43, CGB7, CHST2, CHTOP, CIST1, CLIP4, CMKLR2, CNTN5, CNTNAP1, COL3A1, COL5A3, COL6A5, COL9A2, CORO6, CPTP, CRLF2, CRYGS, CYP2F1,
DAAM2, DCLK1, DCLK2, DCST2, DEFB131B, DEUP1, DGCR6, DHH, DIO2, DNAAF3, DNAJB2, DPRX, DRC3, DYNLT5, EBLN2, EDDM13, EFCAB8, EGFLAM, EGR2, EIF3CL, ELOVL3, EMILIN2, EN1, ENC1, ERICH6B,
ERN2, ETV7, EXO5, EXPH5, EYA4, FAM240C, FBXL22, FBXO15, FBXO4, FIZ1, FLI1, FLRT1, FOXP4, FRMD1, FSIP1, FXYD2, G0S2, GAB3, GABARAP, GABPB2, GABRA4, GABRG1, GFM2, GJB5, GLIS3,
GPER1, GPHRA, GPR85, GPX2, GPX3, GRAMD2A, GRIN1, GTF2I, H2BC12, H3C3, H4C2, HACD4, HAPSTR2, HBA1, HCRT, HDAC11, HECW2, HGF, HIGD1B, HIKESHI, HIPK2, HMX2, HRH1, HSD11B1, HSH2D,
HYAL3, IDO2, IGSF10, IL13RA1, IL18BP, IL32, IMMT, INKA1, IRF3, IRF5, ITGB7, ITPRID2, JAKMIP3, KBTBD4, KCNAB2, KCNJ11, KCNK12, KCNN4, KCNV2, KCTD16, KCTD21, KDM1B, KEL, KLC2, KLC3,
KLK11, KLRB1, KRTAP13-4, L1CAM, LAMC3, LCMT2, LEFTY1, LEPR, LGR5, LMBR1L, LTB4R, LYPD3, LYSMD1, MAGI3, MAP1A, MAP3K20, MASP1, MASP2, MCM9, MMP11, MNT, MOGAT3, MPC1, MRPL40, MS4A6E,
MSANTD1, MSRB1, MTR, MTTP, MUC16, MYH2, MYOZ1, MZB1, NAP1L5, NAT16, NFIX, NFKBIE, NHLRC4, NIM1K, NODAL, NPIPA9, NPIPB2, NT5E, NTMT2, NUDT14, NWD1, OCA2, OLFML2A, OR2A5, OR2L2,
OR6B1, PADI2, PALD1, PARS2, PCDH10, PCSK1, PDE1A, PDE6C, PDK2, PDPR, PGM5, PIP4K2C, PIRT, PIWIL1, PLA2G15, PLA2G4B, PLD6, PLET1, PLIN4, PLSCR2, PLXND1, PNLDC1, PNMA8A, PNPLA8, POLB,
POU3F2, PPP6R1, PRCD, PRDM2, PRODH, PROKR1, PRSS3, PRTN3, PSMA8, PTCH2, PTGFR, PTPN22, PURA, RAB3GAP1, RAB40A, RASL12, RBM20, RBP2, RDH12, RERE, RESP18, RNF14, RORC, RSPH1, RWDD1,
S1PR5, SBSPON, SCARA5, SCML1, SCN4A, SCNN1D, SCRG1, SELENON, SEMA6D, SENP3, SEPTIN4, SETDB2, SGSM1, SIAH3, SIPA1, SIX5, SLC15A3, SLC17A7, SLC22A11, SLC22A3, SLC22A31, SLC27A3, SLC44A3, SLC47A2, SLC4A9,
SLC52A3, SLCO2A1, SNTN, SPAAR, SPATA45, SPDYE2, SPESP1, SPIB, SPMIP2, SPRR2F, SREBF2, SSBP3, SSC5D, ST8SIA2, STARD5, STXBP2, STYK1, SUCLA2, SUSD2, SYCE3, TAMALIN, TAPBPL, TAS2R31, TBC1D2B, TBXA2R,
TEDC1, TEKT3, TENM3, TGFB2, TGM2, THEMIS2, TIGD4, TLE6, TMEM102, TMEM196, TNFAIP3, TNFAIP6, TNNC1, TNNI3K, TTC33, TWIST2, UACA, UBAP1L, ULK4, UNC80, USF1, USP40, UTRN, VAV1, VIL1,
VSTM5, VTN, WDR47, WDR72, WNT5B, YIPF6, YOD1, ZEB1, ZEB2, ZFP3, ZGLP1, ZIC1, ZNF276, ZNF282, ZNF324, ZNF570, ZNF628, ZNF658, ZNF723, ZPBP, ZSCAN1, ZSCAN9
